# BRD-K54881917

Organism: Homo sapiens
Source: Harmonizome dataset LINCS L1000 CMAP Chemical Perturbation Consensus Signatures
Set type: small molecule perturbation
Association: gene-small molecule associations by differential expression of gene following small molecule perturbation
Measurement: gene expression by L1000 assay

Increased expression (230):
YME1L1, KIN, NUP93, SEPTIN11, MAGEA8, MAGEA12, CDC123, RPGRIP1L, CNOT4, GSTK1, MAGEA3, PCBD1, KIAA0319, EREG, LBR, TSPAN14, MAP3K9, PTPN18, TSPYL5, RNPEP, ORAI3, CACNA1D, CPOX, EIPR1, SAV1,
MAGEC1, KCND2, KRT19, LGSN, ZC2HC1A, LRRC61, XAB2, QRSL1, L2HGDH, ZNF426, LPGAT1, PDIA5, ALDH1A1, CHM, ANXA7, SLC1A4, EVI5, GDI2, MUC1, LPCAT3, ZNF155, SOX12, SLFN12, KAT8, RPS2,
PPIC, CMAS, FOXA1, CLEC2D, TPTE, TPM1, MAGEA4, RBM23, ECM2, HLA-DPA1, PFN2, PKM, GPSM2, GOLGA2, MAP1S, ELOVL5, CCND1, CIITA, FPGT, NF2, CASK, CEP15, SNAPC1, BLMH, MRPL4,
GTPBP4, NEMF, CNTRL, NUP205, ACP2, FAAP24, BST2, DYNLT1, SMARCE1, PIK3R1, RUNX1T1, KRT8, TRPV2, SNX24, OSGIN2, LRIG1, ZNF415, UEVLD, EXOSC7, USP22, ALDOC, MXRA5, VCAN, TMEM109, N4BP3,
CACNB1, ARID1A, RALB, EPS8L2, PTDSS1, NIPSNAP1, MTPAP, SLC25A24, MAGEA10, DCLRE1C, PKP3, WAC, ANKRD26, UPF2, ADGRA3, CETN3, SPR, LRPAP1, SDHAP1, TCEAL4, FAM13C, BICDL1, STX17, MYOF, SYNE3,
MBD5, TCL1A, SKI, RGS7, MAGEA1, IKBKB, PGM1, DDX54, AP1G2, LRIF1, NT5DC3, IQCC, MAGEC2, LRRC40, FAM20B, CNDP2, GGA3, MFSD6, ANXA3, PES1, SYF2, ABI1, PHACTR1, DLGAP1, CADPS2,
NETO2, HLA-DRB1, VGF, ACADM, OSBPL10, PRSS21, SLC29A2, HTR5A, SDCBP, VPREB3, CD19, FGG, SDHB, RABEP1, EMC2, ZNF343, MORC4, BCKDK, XRCC3, ADCY1, ZNF141, PFDN2, ARHGAP29, PA2G4, EEA1,
ARPC1B, WDR91, SSX1, COPB2, RPL18, DYNC2LI1, TMOD3, CFB, PSMG1, DBT, TDRD3, CA12, ADCY3, IQCK, HLA-DMA, CACNA1G, LARP4B, INHBA, LNPEP, RNPEPL1, EPOR, B4GALT2, TBC1D16, IL5, SEPTIN9,
HSD17B10, FLII, AFG3L2, MLH1, TMEM94, AFTPH, P2RX4, EBNA1BP2, SFMBT1, SCAF11, GABRA3, RRAD, ADCY10, GABRA6, SMCHD1, SOAT1, SHMT2, NOL8, PAX9, GMPR2, PRPF18, TECTA, BICC1, KIF5C, RTL8A,
IRAK4, NR2F6, BAHD1, MGAT2, MAP4K5

Decreased expression (347):
BTF3P11, CAPN9, CADM3-AS1, COLGALT2, HOXC11, PDIA2, H2AC18, TP53TG1, KRT9, DNAH17, SPINK4, SNX29, LIM2, CNTN2, PACC1, SEC14L5, SATB1, HOXC5, NT5M, LTB, ANXA13, TFDP2, RPA4, PTCH2, MYCN,
CD3G, KLHDC8A, CD3D, UGT2B15, GKN1, GZMM, SLC9A2, SMPD3, CD8A, CNGA3, TRAT1, HUS1, PCYT1B, ACSBG1, SSUH2, ZNF385D, LINC01260, FSCN3, FSCN1, PPP1R2C, OTOR, CD1B, CD1A, HAT1, CD2,
AVP, ZMAT4, CD1E, NECAB2, SYNGR4, SPINK2, PRDM14, PITPNC1, PCDH12, MMP3, S1PR2, TIMM22, FYB1, FA2H, H1-6, TOX, ITM2A, LGALS2, BEAN1, KIAA1614, PMFBP1, MAST4, BDKRB1, EPHX3, DSC1,
SLC12A3, PCDHGC3, WT1-AS, ATP4A, POU5F1B, CD33, SCN4A, ANO10, CPE, HTRA1, ZCWPW1, RHOH, ECE2, TBXT, IL23A, STAB2, HCCS, LYZL6, DISC1, KRT76, IMPG2, CHST4, EDIL3, APBA1, CCNL2,
MYCNOS, TULP2, AIF1, DDO, CLDN18, KHSRP, JAM3, PARP11, IZUMO4, PCDHGA3, A4GNT, REST, NUSAP1, FMO5, MZF1, CHD1L, CSF1R, BMP2, ESRP2, ETV7, MRM3, CHRNA9, PRAMEF10, HJURP, NEUROD2,
IL3RA, RABIF, SLC35A3, HSPA2, MT4, CCSER2, ITGA9, SCNM1, CFAP70, B3GALT1, BEND5, AKR7A3, EBLN2, PAX1, SNTG2, NPTX1, PEX5, CLINT1, SPOCK2, DEFB4A, GALR3, HHIPL2, LIPF, PDPN, RASIP1,
CRYBB1, ETV3, PART1, PLEKHA8P1, PHAF1, SEMA6D, BIRC2, NACAD, HOXC10, KRT38, BTG2-DT, FLT3, PRLR, CHI3L1, ZFR2, CRHR2, CST6, RGS17, IVL, NDST4, FSD1, ZIC3, ECEL1, IGSF1, AIRE,
GPATCH4, G6PC2, AGL, ITGA7, UBE3B, LINC02249, SPRING1, RNF125, GAP43, FBXW10B, ADAM30, GGTLC2, SSTR2, A1CF, FNDC11, AGRP, TNKS2, ATG13, CD247, SSTR3, PPP2CA, CARMIL1, H1-2, IRX4, PAFAH1B2,
SLC39A1, CIDEA, CCNB2, TMEM59, ADAM20, CRYGA, CACNA1E, ZNF263, GJD2, PTGDR2, EMC6, HYAL1, COL9A1, LINC01587, ST3GAL4, CD8B, PDE11A, SEZ6L, PRDM11, CYP7B1, NLGN3, XYLT1, APOBEC1, RAB6B, LORICRIN,
LST1, CPSF6, ZZEF1, HDAC5, VAMP5, IRX5, PROZ, SIGLEC7, SIGLEC6, SH2D1A, GIMAP6, THBD, FOXH1, H2BC14, NHLH1, TLX3, ST8SIA5, TYRP1, DNAH9, TPSD1, DPPA4, BRSK2, RPAIN, PLEKHO2, CTSV,
MAST1, TLK2, HOXB8, PRR34, TEK, DNASE1L2, KRT2, TACR3, NAIP, SERPINB7, ARHGEF4, CTNND2, PPP2R2B, EPHB6, NUDT2, TAF7, ELOVL4, DEFA5, ARHGEF9, TG, AQP3, RBM19, DPP4, SERINC3, MAPK10,
EPB41, C2CD2, SLC39A2, PHC1, CNMD, PIGG, HAPLN1, UBE2G1, NTN1, DOP1A, CNGA1, TRPV5, LY6G5C, CD6, PTPN21, GAN, LY9, PCSK2, FRAT2, PTH1R, COQ6, PAX6, GABRR2, RSPH6A, HOPX,
MRPL41, NDUFA2, NEUROG1, FCGBP, CRTC1, DHX8, NBR1, PCDHGA1, B3GALT4, ECHDC2, TTTY15, PIAS2, KLHL1, SLC28A2, CBLIF, HAPLN2, ANXA10, DRICH1, PCMTD2, FGF2, REPS2, KLF15, ST20, OIP5, SIGLEC15,
H2AC8, HERC3, FAM110D, GPR176, SCAND2P, SPATA6, IL1RN, PRMT7, SLC13A2, TNFRSF11A, ARHGAP22, HAGH, GBX1, FOXL1, H2AC6, SMAD9, DUOX2, CORO1A, KLHL11, ATOH1, KCNAB3, LOC283683
